Organism: Homo sapiens
Source: Enrichr library LINCS L1000 Chem Pert
Set type: genes differentially expressed after treatment with a drug or compound
Resource: https://clue.io/

Up-regulated or higher (88):
CDKN2D, BAMBI, GTF2H3, AASS, BIRC2, ADH5, ECEL1, EXOSC9, AP3D1, FOXG1, PDGFRA, MPC2, BBIP1, GPATCH1, BCLAF1, CDC25B, CDK10, EIF3M, DPT, ACOT9, GMFB, PARP2, GTPBP1, CPD, CCDC81,
RHOV, CTTN, APC2, BTBD3, CD164, BCKDHB, RFX5, JPT2, BHMT2, GABRB3, COLGALT2, GUCY1B1, FAIM, CEP57, COL9A3, BTBD7, GADD45B, ANGEL2, ITGB3BP, PTN, NYX, CD55, SMIM8, TANK, GRN,
ACAT2, APOC4, PPID, BMP2K, PAX4, TCP11L1, ERAL1, TLCD3A, ALDH6A1, AKT1, CCDC25, CDC27, GHR, COL4A1, SIRT3, PCK2, ABCA4, KIF22, GGA1, FAH, MOCS2, LSM14A, ASPH, PLCE1, ZC3H7B,
ADCY2, CEP76, ARL6IP1, FLJ42627, CEP170, FBXL12, NKAPD1, NOX1, IFT122, CD300A, FRMPD1, OLFML2B, GAS8-AS1

Down-regulated or lower (39):
- ZNF821 (zinc finger protein 821)
- ERAP1 (endoplasmic reticulum aminopeptidase 1)
- ADD3 (adducin 3)
- DNAAF2 (dynein axonemal assembly factor 2)
- CACNA1I (calcium voltage-gated channel subunit alpha1 I)
- ARHGEF17 (Rho guanine nucleotide exchange factor 17)
- DAXX (death domain associated protein)
- TEX41 (testis expressed 41)
- MTCL1 (microtubule crosslinking factor 1)
- MELK (maternal embryonic leucine zipper kinase)
- SRCAP (Snf2 related CREBBP activator protein)
- AKIRIN2-AS1
- AMDHD2 (amidohydrolase domain containing 2)
- ADAMTS8 (ADAM metallopeptidase with thrombospondin type 1 motif 8)
- EID1 (EP300 interacting inhibitor of differentiation 1)
- CHD8 (chromodomain helicase DNA binding protein 8)
- ATP9A (ATPase phospholipid transporting 9A)
- EP300 (EP300 lysine acetyltransferase)
- CEP170 (centrosomal protein 170)
- CALCRL (calcitonin receptor like receptor)
- TCP11L1 (t-complex 11 like 1)
- PSMB10 (proteasome 20S subunit beta 10)
- PHKB (phosphorylase kinase regulatory subunit beta)
- HUWE1 (HECT, UBA and WWE domain containing E3 ubiquitin protein ligase 1)
- ARHGAP25 (Rho GTPase activating protein 25)
- CDC14B (cell division cycle 14B)
- ANKRD12 (ankyrin repeat domain 12)
- TFDP1 (transcription factor Dp-1)
- CAPNS1 (calpain small subunit 1)
- CD81 (CD81 molecule)
- AGK (acylglycerol kinase)
- AKR1A1 (aldo-keto reductase family 1 member A1)
- GOLGB1 (golgin B1)
- TMEM230 (transmembrane protein 230)
- ENPP1 (ectonucleotide pyrophosphatase/phosphodiesterase 1)
- FAM149B1 (family with sequence similarity 149 member B1)
- C1orf54 (chromosome 1 open reading frame 54)
- HLA-DRA (major histocompatibility complex, class II, DR alpha)
- CLN3 (CLN3 lysosomal/endosomal transmembrane protein, battenin)

Gene list: CPC010 HCC515 6H-BRD-A61825514-10.0
